Organism: Homo sapiens
Source: CM4AI KOLF21J CRISPRi Gene Perturbation Atlas, Harmonizome

Up-regulated genes (214):
KIF26A CCDC87 CSNK2A1 RAET1G POTEI SLC22A13 NAP1L5 CX3CR1 AGRN GARIN5B PTGER2 FAM90A26 PRRT4 CFH NPIPA7 WDR97 SLC26A1 SLC27A6 CD300E LDLRAD4 HAMP CALCA ENPP6 SYCP3 LDB3
FZD5 TDRD10 GPR146 RHO AKAP5 IFIT2 PNLIPRP1 SCARA5 SYCP1 XKR4 BTNL2 PNLIP DRC5 ELMO3 PGS1 KRT15 SP100 ANXA13 LYL1 PRPF4 PCDHB12 ARHGAP36 NLRP3 PTGS1 SGPP2
TMEM71 SPMIP10 SLC35C1 NFAM1 F2RL3 RERGL TGM3 DPF3 LRRC24 LMOD2 KLRF2 TINAG CD83 LY6G5C BPIFC CLEC3A DNAI7 PTPRB OR2D2 OTOP2 MYH7 RGS21 PCDHB11 PCDHGB3 NDUFA2
SMPD3 GRIA2 FAM90A1 RIMBP3C ACTR3C TERB1 CCDC12 FAM3D WHAMM SLC4A1 MLC1 ST6GALNAC1 CFAP276 IHH ELSPBP1 CLEC11A LOC124901449 ANGPTL8 F2RL2 STMN4 GBP3 CCDC177 CFAP107 QNG1 ASB4
H2BC4 SMIM31 OR52A5 APOBEC3A KLHL41 RAPSN ODAPH PIK3C2G DNAJC15 ENTHD1 PCP4L1 NYAP1 FAIM2 ZKSCAN5 GOLGA6B ZC3H11D RTN4RL1 SLC6A13 PKDREJ PRR35 KCNK9 PKP1 FGFBP2 SDS OR1F1
CERS3 TMEM215 TYK2 ETDB CD177 CDRT15L2 GREP1 RNH1 UBXN10 PCDHGA12 ZNF70 AGBL1 MMP13 CLDN14 DGAT2L6 SHE RFPL3 C8orf74 OR13G1 LIN28B BIRC3 TMC6 LY75 BLZF1 RGPD3
GCNT3 PIEZO2 WDR64 TMIGD1 LAIR1 SLC12A3 MRAP NEK11 MAP3K7CL ZNF749 S100A4 MC5R C19orf67 ISG15 MEIG1 TRADD IRX5 SERPINB7 RAB27B DGCR8 GOLGA6C PPP1R27 ZHX2 BRD7 ZNF121
HEPACAM MAML2 LYZL1 MDH1 ESRRG MYZAP ACKR1 PGLYRP4 CCDC163 PARP15 UBQLN2 TEX38 SH3GL1 OOSP1 CALCRL LMX1B GBP2 SLC39A12 GPR85 CLEC4D IQCF3 SH2D4B PIAS4 DMRT2 BHMT2
TREML1 CCL5 SLC25A41 G6PC2 MUC20 PDE2A KMT5A MBLAC1 AQP7 TMEM95 CAMK1G RSPH4A TMPRSS7 SDSL

Silenced gene: GM2A
